Organism: Homo sapiens
Source: Enrichr library RummaGEO DrugPerturbations 2025
Set type: genes differentially expressed after treatment with a drug or compound
Resource: https://rummageo.com/

Up-regulated or higher (257):
A4GALT, ABCC4, ABCD1, ABHD8, ACKR4, ACOT11, ACP7, ACSL4, ACSS1, ADAP1, AFAP1L1, AGPAT2, AIFM2, AKT3, ALAS1, ANP32A, AOAH, APLNR, APOBEC3B, APOBEC3C, ARID3A, ARL2, ARPC2, ASPNAT, ASRGL1,
ATP6V0D2, ATP6V1C2, ATP6V1E2, BFSP1, BICC1, BIN1, BIRC3, BLOC1S6, BSN, BUB1B-PAK6, C1QTNF1, CACNB1, CACNG4, CARHSP1, CCDC102A, CCN3, CCNJL, CCS, CD34, CD70, CD83, CDK5R2, CDPF1, CELF5, CERS1,
CITED2, CLDN8, CNN2, COL5A1, COL5A2, CPNE2, CRPPA, CTNNAL1, CYP2S1, CYTH1, DAPK1, DBN1, DBNDD1, DCBLD1, DIRAS1, DMKN, DMTN, DNER, DPYSL2, EEPD1, EHBP1L1, EIF4G2, EMD, ENKD1, EPHA10,
ERCC2, ETS1, EVPLL, F8A2, F8A3, FAM117A, FAM50A, FAM78A, FBXO7, FGFR3, FHL2, FOXI1, FRMD1, FRMD3, FTH1, GAL3ST3, GAS6, GATA5, GDF15, GDI1, GGT5, GJA3, GNAO1, GOPC, GPC4,
GPRIN3, GPSM1, GRAMD1A, GRK3, GSDME, GSTP1, HERPUD2, ICAM5, IFI35, IGFBP4, IL1RAPL1, ISOC2, ITGBL1, ITPK1, JAG2, JOSD2, KCNAB2, KCNC4, KCNJ11, KCTD12, KIF3C, KLHL29, KLHL35, KRT10, KRT15,
KRT8, LARGE2, LDHB, LFNG, LLGL2, LOC102724560, LONP1, LOXL2, LRCH2, MAG, MAGEA9, MAPK12, MARVELD1, MICB, MIIP, MOCS1, MORN3, MRGPRX3, MRPL41, MRPS18B, MUSK, MVB12B, MYL9, MYLK, NABP1,
NFKBIE, NINL, NLN, NT5C, NTN1, NUDT14, OGDHL, OLFM2, PALM, PBDC1, PCDH10, PDE4A, PDGFC, PEG10, PGLS, PHF19, PHLDB2, PKN1, PLS3, PLXDC2, PM20D2, PNMA1, PNMA2, PNPLA6, POMGNT1,
PPP2R2C, PPP4R1, PRR5L, PSORS1C1, PTGIS, PWWP2B, PXDN, RAB3IL1, RAB6B, RASGEF1A, RASGEF1C, RGS10, RILPL1, RIMBP3B, ROBO3, RPS18, RUNX2, RUNX3, RYK, RYR1, SCO2, SEMA3A, SEMA6B, SERPINB8, SGCE,
SGK1, SLC16A3, SLC1A3, SLC29A4, SLC30A4, SLC6A2, SLIT2, SLITRK6, SOCS2, SORD, SPATC1L, SPEM1, STAT3, STK32C, STXBP1, SVIL, SYNGR3, SYT12, TACC1, TBCD, TCF7L1, TENM2, TFEB, TGFB1, TINCR,
TMCC2, TMEM255B, TMEM89, TNFSF14, TNFSF15, TNFSF9, TNNC1, TNNT1, TPBG, TPM2, TPST1, TRHR, TRIM7, TSPAN11, TTC31, TUBB3, TWIST2, UBASH3B, UBXN1, UGT2B7, UNC13D, UNC5C, USP11, VASN, VASP,
VSIR, WIPI2, ZBTB18, ZFP57, ZNF444, ZSCAN18, ZSCAN5A

Down-regulated or lower (250):
LAMA4, UTP15, VDR, ZNF713, DOCK11, PIGN, BMP7, TSPAN5, TRIM38, UGGT1, CHPF2, SLC30A7, RAB3D, STT3A, TMEM87B, MAGEC1, RARRES1, RHOBTB3, BMP3, CALU, EIF4EBP2, P4HB, FOXRED2, SLC35C1, GALNT15,
HIPK2, MMP1, EIF2AK3, LIMCH1, FGA, MOK, AADAT, APLP2, GALNT3, KDELR2, MANEA, GLYAT, IL5, GREP1, FKBP9, HSPB2, EXPH5, PLA2G2A, DLG1, ARHGDIB, VOPP1, TTLL7, HEATR5A, PRKACB, HTRA1,
CDC42EP5, OXR1, MPZL1, HYCC2, FAIM2, IDE, NAT16, ACER3, RBM47, NECTIN3, KPNA1, ZNF215, SEC62, ZNF708, AHCYL1, THSD7A, MFAP3L, ETFA, SNTB1, SLC6A9, SLC44A1, LYPD6, ZNF253, TSKU, UEVLD,
EFR3A, CCDC160, LMO4, NQO1, MAP3K20, PCYOX1, KIF1C, ATL2, GUCY1A1, SGMS1, ICOSLG, SIM1, BRINP3, LHFPL1, NRK, XBP1, GTF2A1, FOXN3, OR4Q3, C6orf141, DDC, PLPP3, SESTD1, SLC7A6, PDE12,
ZDHHC20, ASCC3, GFM1, GOLM1, ATF7-NPFF, GINM1, ALG9, PAPSS2, SCARA3, TMED5, PAFAH1B2, ANO1, AVL9, OSBPL10, RPS6KC1, FRMD4A, GALNT14, STT3B, EEIG2, SPTY2D1, BCL11A, ZMIZ1, GALNT10, CPEB3, EDEM3,
GNAQ, UXT, RPS6KA5, MMD, DDAH1, ASPH, SMARCA4, WWC3, GFPT1, FRMPD1, NKD1, SNCG, CCDC82, BTC, GPR149, SEPTIN11, KRT4, PDXDC1, DNAJC3, LNPK, ZNF506, TM9SF3, KCTD1, DEUP1, HACD3,
C3orf70, BMPR1B, GSTM3, GPD2, SESN3, CSDE1, TCAF1, CEP95, PKHD1, MMRN2, CMYA5, GABBR2, ZBTB41, PTPRU, STS, UST, NFX1, SEL1L, CANX, MLLT3, G3BP2, HLF, ACE2, HGD, SELL,
MAN1A2, SHLD2, ADAM10, ERP44, INKA2, FZD4, TGFB3, HMGCS2, B4GALT5, SPTSSB, NHS, DTX4, DDX5, KLF5, CCR5, RNF24, B3GALNT1, TMEM65, ZDHHC6, AKAP1, TRIM3, MYB, TXNDC5, SLC38A3, NR3C2,
PID1, ZHX2, GJA5, GNPNAT1, PLXNB1, DAAM1, OR4P4, ASAH2B, RPN2, SERINC5, SLC41A2, PREX1, CREBZF, ERGIC2, GNAI1, SOX11, CLDN10, NOMO2, ARHGAP29, SMCO3, CPVL, CKMT1B, C2CD2, CRTAP, MAMLD1,
SRPRA, ALG6, TTC9, RHOH, PGBD5, DENND11, XPNPEP3, FASN, TM9SF2, CYP2B6, SGMS2, BPNT2, MDFIC, PTGFRN, ITGAV, LYPD6B, SRD5A1, RIMS1, GBP4, LAMP1, SLC39A6, ADAM17, CD2AP, USP3, MEF2A

Set: GSE178532 1 V 3 CISPLATIN HUMAN
Study: GSE178532
